Ketoprofen-4 mg/kg in Corn Oil-Rat-Kidney-3d
Rattus norvegicus, Enrichr library DrugMatrix

Set type: genes differentially expressed in rat or human cells and tissues after a compound
Resource: https://ntp.niehs.nih.gov/drugmatrix/

Up-regulated or higher (371):
Mapk6, Inhbe, Alkbh3, Yipf5, Atp5mc1, Ltap1, Fahd2a, Rack1, Acsl4, Golt1b, Ubl3, Rnf19a, Cdc50a, Col4a1, Gucy1b2, Ahcy, Abt1, Smim7, Selenow, Bola1, Rbm39, Skic8, Anxa1, Tmed10, Rab6a,
Uqcrh, Itm2c, Slc25a3, Gclm, Mfn2, Ctla2a, Ppp1cb, Atp6ap2, Dstn, Gtf2h5, Cyp2e1, Cstb, Snrnp27, Ovca2, Tmed9, Kmt5a, Egf, Myh9, Xpo7, Rps19, Tacr1, Fam111a, Ldha, Pttg1ip, Tsc22d3,
Dis3l, Slc25a4, Asxl1, Acaa1b, Srgn, LOC103690178, Sult1c2a, Ugdh, Sec23b, Wls, Ankrd37, Rapgef5, Arf4, Nnt, Macroh2a1, Gstm1, Nedd4l, Rap1gap, Eif5, UGT1A6, Rps10, Cr1l, Rpl6, Rps11, Grpel1,
Rpl12, RGD1564906, Dpys, Nme2, Fh, Hmgn3, Gc, Akr7a3, Tnf, Rsl1d1, Rpl32, Rbm8a, Ddi2, Cox18, Dync1i2, Ccn2, Hadhb, Snn, Smndc1, Itprid2, Ppp1r1a, Umod, Hmgn1, Snrpel1, Cdo1,
Mrpl28, Dcn, Aadat, Pecr, Odc1, Slc7a12, Decr1, Hibadh, Dapk1, Tagln2, Cpt1a, Bcap31, Acyp1, Kdelr2, Vnn1, Arl1, Per1, Psma4, Txnip, Rnaset2, Stt3b, Cdc42, Gnptg, Srbd1, Hmga2,
Slc22a12, Tmem252, Ube2b, Picalm, Tprg1l, Rps8, Mrfap1, Rpl29, Cp, Adora3, Rbp1, Nlgn2, Sparc, Pcbp1, Folr1, Nedd8, Pgap6, RGD1561181, Rps3a, Rab11a, Mmp14, Nek9, Srsf5, Stradb, Gstp1,
Hnrnpm, Rpl10a, Pnrc2, Fth1, RT1-DMb, Fxyd2, Acox1, Mgmt, Rnf128, Mrpl43, Arhgap27, Ppp1r1b, Pgcka1, Hnrnpk, Ankrd13c, Hdip1, Ndufa3, Dab2ip, Gpx3, Rrp1, Bri3, Enpep, Ndufv2, Ehhadh, Jtb,
Mtmr6, Xylb, Sdf4, Pgam1, Cryab, Creg1, Gsta2, Rraga, Ifngr1, Vim, Anxa5, Banf1, Ivns1abp, Acaa2, Spcs3, Hmgb1, Fkbp5, Ptcd3, Tspan12, Ephx2, Ywhah, Rpl10, Prdx1, Dpp4, Bckdhb,
Stx7, Psme1, Hrg, Gclc, Srsf11, Krcc1, Lmbrd1, Cebpd, Bex3, Mdh1, Immt, Mccc1, Kank1, Id1, Tnfsf12, Cnot10, Uqcrc2, Cdv3l1, Rab3ip, Calm2, Itpa, Tor1aip1, Cib1, Rps5, Pcolce,
Polr2g, Ndel1, Cycs, Tmcc2, Scn4a, Usp2, Acsl1, Slc25a30, Rexo4, Psma6, Acadl, Acta2, Dnajc9, Sod2, Chmp5, Cfl1, Nid2, Prdx2, Rps17, Mettl3, Tspan3, Cd63, Use1, Ece1, Herpud1,
Mrps7, Adtrp, Cnn3, Tm9sf2, Rpl35a, RGD1565157, Acss2, Spp1, Eps8, Dyrk2, Eln, Rps15, Arl8b, Hprt1, Depp1, Dpp7, Hif1a, Ctsl, Trappc2, C13h1orf116, Npm1, Churc1, Dynll1, Dnaja2, Atp6v1f,
Vps51, Nr1d2, Calb1, Psmc1, Pacc1, Tceal9, Pex5, Ggh, Mgst1, Fbln5, Ugp2, Rpl23, Phb2, Wdr13, Nomo1, Mdh2, Eif3h, Rps6, Popdc2, Tcp1, Fcgrt, Dpm2, Mrps35, Hadh, Pnp,
Papss1, Zfand6, Ldhal1, Hspe1, Ppp4r3a, Ctsh, Rnasek, Col6a3, Rab2b, Cdh1, C1qbp, Spns1, Psma2, Atp5pb, Nptn, Rps20, Gal, H1f0, Gpm6a, Tm9sf1, Spon1, Cnot2, Clns1a, Rpsa, Septin4,
Osgin1, Vdac2, Stmn1, Wdr12, Fbxw5, Psma5, Hnmt, Mxd4, Actr10, Glod5, Gdi2, Tmed2, Clta, Adi1, Ybx3, Tpt1, Mmp2, Rnls, Sdcbp, Urod, Unc50, Rheb, Vegfa, Mrps30, Lypla2,
Washc3, St3gal6, Derl1, Lgals8, Tollip, Faap24, Arl2bp, Mif, Btbd1, Csde1, Vdac3, Nat8f3, Mgat3, Sod1, Stn1, Mgp, Gars1, Timm23, Sub1, Wdr11, Timm10

Down-regulated or lower (229):
Abhd14a, Abhd14b, Acsm2, Acy1, Adprs, Agpat1, Agxt2, Ak3, Akap4, Akr1a1, Amacr, Amfr, Anapc15, Anpep, Apoe, Apoo, Arpc1a, Aspa, Atp1b1, Atp5mc3, Atp6v0b, Atp6v0e2, Atp6v1c1, Bkgd, Bsg,
Btbd2, C18h18orf32, Calml4, Cbx6, Chchd3, Chd4, Ciao2a, Ciapin1, Cisd1, Cltrn, Cmbl, Cmpk1, Coa5, Comt, Cops9, Copz1, Cotl1, Cox10, Cox7b, Crat, Crtap, Ctdsp1, Cth, Cxcl16, Cyb5a,
Dao, Dcxr, Ddc, Defb1, Degs1, Dgkg, Dio1, Dmgdh, Dnpep, Dram2, Dus1l, Echdc2, Echs1, Ehd1, Ei24, Erp29, Espn, Ethe1, Fam20c, Fbp1, Fibp, Fmo1, Fuom, Furin, G0s2,
G6pc1, Galnt11, Gatm, Glb1, Gnb1, Grhpr, Grn, Gsta3, Gstt3, Haao, Hacl1, Hao2, Hcfc1r1, Higd2a, Hpn, Hspa5, Hspa8, Iah1, Id2, Idh3g, Igfbp5, Igsf11, Jun, Kcna2, Kgd4,
Khk, Kiaa1191, Kifc1, Kmt2b, Krt7, Lamp1, Lamtor1, Ldhd, LOC302085, Lrpap1, Mag, Manbal, Mbd3, Med23, Miga2, Mpc1, Mpp1, Mrps16, Mrps25, Mrps5, Msrb1, Mtarc2, Nap1l4, Ncbp1, Ndrg1,
Ndufa5, Ndufb7, Ndufb8, Ndufs7, Ninj1, Nit1, Nrep, Nsa2, Olfml1, P4hb, Pabir1, Pah, Park7, Parl, Pbld1, Pcca, Pccb, Pck1, Pcsk7, Pdcd6, Pdcd6ip, Pdzd11, Pfdn1, Plac8, Plbd2,
Pllp, Podxl, Ppp1ca, Prelid1, Prodh2, Prph, Prss8, Prxl2b, Psma1, Psmb7, Psmd4, Psph, Pth2r, PTHR1, Ptpa, Puf60, Pyroxd2, Rarres2, Rbbp7, Retsat, Rhoc, Rnf10, Rnf5, Rpl39, RT1-Da,
Samm50, Scnm1, Scoc, Sdhb, Selenop, Serf2, Sert1, Sertad1, Sesn1, Skap2, Slc16a1, Slc17a5, Slc19a1, Slc22a18, Slc29a3, Slc37a4, Slc3a1, Slc3a2, Slc4a4, Slc66a2, Slc6a18, Slc6a8, Slc7a7, Slc7a9, Slpi,
Smad5, Snw1, Sptbn1, Src, Stmp1, Sumo3, Taldo1, Tff3, Thnsl2, Timm17a, Tmed7, Tmem126a, Tmem205, Tmem223, Tmem256, Tmem50a, Tmem50b, Tns1, Tpcn1, Trappc1, Tsc22d1, Tst, Tubb4b, Txn1, Uso1,
Usp5, Vamp5, Vps29, Wfdc2
